ADORA2A knockdown 96h HT29
Homo sapiens, Enrichr library L1000 Kinase and GPCR Perturbations

Set type: genes differentially expressed after knockdown, knockout, mutation or overexpression of the named gene
Resource: https://clue.io/

Up-regulated or higher (300):
A4GNT, AAK1, ACOT11, ACSL6, ACTR3B, ADARB2, ADCYAP1R1, AGO4, AK4, ALOX15, AMT, ANGEL1, ANKRD17, ANKRD27, AP5S1, AP5Z1, ARAP1, ARHGEF15, ARR3, ASB7, ASIC1, ASIC3, ATP11A, ATP1B3, ATXN1,
ATXN7L1, B4GALT2, BAZ1A, BCAP31, BICRAL, BTBD18, BTN1A1, C2orf42, CABP5, CCDC144A, CCT8L2, CCZ1, CD302, CD37, CD3E, CD3G, CD40LG, CDKN2D, CEBPE, CFTR, CHCHD2, CHPF2, CHRNA6, CHTOP, CMKLR1,
COLQ, CPSF4, CST1, CTAGE11P, DAO, DAP3, DCAF7, DHDDS, DNAAF5, DNAJC1, DNAJC16, DNMT3B, DPY19L1, DTNB, DYM, DYNLL1, EBLN2, EHMT1, EIF2S2, EIF4EBP1, ELF2, ELF3, ELP4, EMID1, ENO1,
EP300, ERBB3, EXTL1, FAF1, FAM120A, FAM149B1, FAM182B, FGF20, FKBP1A, FKSG49, FLNB, FOXD2, FRMPD4, FTSJ1, G3BP1, GABRA1, GALNT12, GALNT2, GAS7, GCM1, GCN1, GDI2, GFM1, GLYAT, GNA11,
GNL3, GPATCH1, GPR171, GPR65, GPSM3, GRIN2C, GSTM2, H6PD, HCFC1, HEMK2, HLCS, HOXA6, HPS6, HRH4, HTT, HYAL4, IL33R, INPP4A, INTS15, ITGAM, KAZN, KCNA2, KCNAB3, KCNJ10, KCNJ6,
KCNQ4, KIF21B, KIR2DL2, KIR3DX1, KLF17P1, KLHL3, KLK13, KLRD1, KPNB1, KRI1, KRT38, KRTAP1-1, LCOR, LIMK1, LINC02249, LMTK2, LOC100130331, LOC339290, LPO, LRRC31, LRRC37A3, LRRN2, LTBP2, MASP2, MAT2A,
MATK, MCM3AP, MCTS1, MEGF8, METRN, MITF, MLH3, MMP8, MOGAT2, MOS, MTHFD2, MX1, MYO6, NAP1L2, NDUFB6, NDUFV1, NENF, NF1, NFATC3, NOL8, NPAP1, NPEPL1, NPM1, NR6A1, NRXN3,
NUMB, NYX, OR7E14P, P2RY10, PAICS, PANK4, PCDHB8, PDX1, PGLYRP4, PHC3, PHF8, PICK1, PIGG, PILRA, PIN4, PIWIL2, PLA2G5, PLS1, POGZ, POLR2J4, POU3F1, PPFIBP2, PPP2R2D, PRKRA, PRSS22,
PSMA1, PYHIN1, RAB22A, RAB35, RANBP17, RBFA, RBM25, RDH16, RINT1, RMND1, RNASEH2B, RNF17, RPGRIP1, RPL13P5, RPL26, RPL6, RPLP2, RPS15, RPS2P45, RPS6, RPUSD2, SBSPON, SCN10A, SDF4, SDHB,
SETDB1, SGCD, SH2B1, SH2D3C, SHQ1, SKI, SLC12A5, SLC17A9, SLC19A4P, SLC1A4, SLC4A10, SLC6A20, SLCO1A2, SLITRK3, SMPD2, SNX10, SOAT2, SON, SPP1, SRPK2, SSX7, ST8SIA5, STARD8, STEAP1B, STK25,
STK38, STOML2, SULT1C2, SUMO2, SURF1, SYT12, TAAR5, TBC1D2B, TBK1, TBX2, TEX264, TEX28, THRA, TIMM17A, TMEM248, TMEM74B, TMEM8B, TNFRSF9, TNK1, TRADD, TRAPPC10, TRIM17, TSFM, TTC38, TTF1,
TUT1, U2AF2, USP22, USP32, VN1R1, VPS13D, VPS53, WDR59, WDR77, XPO6, YBX3, YTHDC1, ZBTB44, ZDHHC17, ZNF221, ZNF224, ZNF235, ZNF286A, ZNF335, ZNF37BP, ZNF518A, ZNF550, ZNF574, ZNF770, ZSCAN32

Down-regulated or lower (300):
ACVR2A, ADAM3A, ADAMTS8, ADCY1, AFF4, AGBL2, AHCY, ANKRD13C-DT, ANTXR1, ANXA2, AP3D1, AREG, ARHGAP28, ARL3, ASMTL-AS1, ATG5, ATP1B1, ATP2B3, ATP5MC2, B3GAT3, BAAT, BCL9, BFSP2, BOK, BPNT1,
C2CD5, C3orf36, C5AR2, CADM4, CASP9, CCDC106, CCDC81, CCDC93, CDC42EP2, CDKL3, CDX4, CHAF1A, CLTB, COIL, COL21A1, COL4A3, COQ6, COX7A2L, CRHR2, CSRNP3, CTDP1, CYP2E1, DCC, DEFB126, DGCR6L,
DHX16, DIPK2B, DKFZP434C153, DLGAP1, DNAAF1, DNAJC4, DRG2, DUSP2, DVL2, ECE1, EDDM3A, EFNA3, ERBB2, EXOG, EYA4, FAM76A, FBXW10B, FGF6, FLJ11292, FMO4, FOS, FOXM1, FOXN3, FXN, FXYD7,
FZD8, GABRA3, GABRG3, GATB, GBA3, GBX1, GC, GCAT, GDF11, GEM, GLB1L, GNPDA1, GOSR1, GOSR2, GPATCH3, GPKOW, GPR135, GPR20, GPR45, GPR52, GSR, GSTT2, GTPBP10, H2AC18, H2BC3,
H2BC9, H3-4, H4C13, H4C4, H4C6, HACD3, HBEGF, HCFC2, HEXB, HHEX, HLA-F-AS1, HNMT, HOMER2, HSF2BP, HSPA12A, HTR1D, HTR7, HUS1, ICMT, IFNA10, IGHMBP2, IL1A, IL21R, IL4, IMPACT,
IMPG2, INS, IQCH, ITFG1, ITGAE, ITIH1, JMJD1C, KCNJ3, KCNQ1DN, KLHL1, KLKB1, KRT5, LAMC2, LAMC3, LINC00474, LMAN1L, LOC100129361, LOC100131825, LOC100287590, LOC257152, LTBR, MAGEL2, MARK2, MAT1A, MBL1P,
MED13, MED31, METTL18, MGAT5, MIR22HG, MMP17, MMP24, MOSPD3, MPHOSPH10, MPZL2, MRPS31, MTMR12, MTMR6, MTNR1A, MYH3, MYL10, N4BP1, NCR2, NDOR1, NDUFA9, NECAP1, NFE2L1, NME5, NME7, NOP14-AS1,
NOVA2, NR4A1, NRAS, NTSR1, NUFIP1, NUP58, OBSL1, OPRM1, OR5I1, ORC4, ORMDL2, PAGR1, PAQR5, PAX7, PBLD, PBOV1, PCDHA2, PCDHA3, PCDHB1, PCDHB11, PDGFB, PDZD7, PFDN1, PFKFB2, PGAP4,
PKIG, PLG, PLP2, PNMA3, PNN, POU2F2, POU6F2, PPP1R3A, PPP4R2, PRAMEF12, PRIM2, PRKACG, PRPF39, PRPF40A, PSORS1C1, PTGER1, PTN, PUF60, PVT1, QSOX1, RAB26, RAB2A, RAB38, RAB3B, RFPL2,
RFX3, RGL2, RGSL1, RO60, RPL15, RPS12, RPS3A, RSU1, RXRG, S100A1, S100G, SCEL, SCNN1G, SEMG1, SFSWAP, SH3TC2, SIGLEC7, SLC14A2, SLC22A8, SLC25A42, SLC25A44, SLC27A6, SLC35B1, SLC5A2, SLC5A6,
SLC6A7, SMARCD1, SMC3, SNCG, SOWAHC, SPATS2, SPRY4, SRPRA, SSR4, SSTR4, STK38L, STOML1, STX7, SUN2, TAAR3P, TARBP2, TASOR2, TCTN1, TESPA1, TGM4, TIA1, TLX2, TMED1, TMEM242, TMEM40,
TNFRSF21, TNP2, TOPBP1, TP53AIP1, TPT1P8, TRIOBP, TRMT61A, TSKS, TSLIG2, TSN, TSPY1, TUB, UBXN4, VPS13A, VPS45, VSIG10, VSIG4, WSB2, XAB2, ZNF124, ZNF180, ZNF33B, ZSCAN12, ZSCAN16, ZXDB
